Organism: Homo sapiens
Source: CM4AI KOLF21J CRISPRi Gene Perturbation Atlas, Harmonizome

Up-regulated genes (192):
OVOL3, IL17RA, TRIM4, PHOX2A, PTPN20, ARHGAP30, TMEM17, ZNF483, CALHM5, RAD21L1, GOLGA6D, CYP27B1, ZDHHC24, CLTC, JOSD2, CPA2, TLDC2, CYP4B1, FAM90A1, GLYATL3, RHOF, AGAP2, TMEM132C, CLDN16, MAP3K5,
IQCF1, TRAF3IP3, CRH, HCRT, PDP2, PGC, TBX10, CYP4F12, ACSM5, FSD1L, ZC2HC1B, OXER1, HMGN5, MCHR1, AVP, DGCR6, GALNT9, CCN5, OR10H5, OR13A1, CIB3, GRIN2C, SLC38A11, TRMT1L, ELP2,
LACTBL1, SMIM36, RBMX2, PJA2, PCDHB13, NAT16, CRHBP, AIFM3, TMEM151A, CLDN9, C1orf105, GAL3ST2, GPR26, TM4SF19, NPIPB9, CRYBB2, SLC39A12, COL17A1, KLK5, PNPLA1, CYP3A7, CEACAM20, SPACA5, LY6H, GSTM3,
OTC, C9orf57, GPRC6A, CDK11A, HLF, IL11RA, CD300LF, CATSPERH, HEPHL1, KLHL41, LYZL1, RHEX, CDK2, CYP3A4, KAZALD1, EIF3L, RAB9A, PLA2G1B, CREB3L3, DDX53, CA5A, GNA15, CPM, IGFBP7, LUZP2,
GOLGA8Q, POU4F2, PRB1, CALM1, FKBP14, BNC1, NCF1, C5AR1, PDZD9, STYXL2, CTXND1, PIAS3, KALRN, ANGPT1, SPINK14, TEKT5, BSND, CEACAM21, TTF2, HARS1, GUCY2D, CCDC8, THTPA, OR2AG1, SAMD7,
MORC1, ANKFY1, NR4A2, RFX6, NPAP1, FOXO6, NCS1, SPINK2, CDC14B, GPR179, STMN4, ANKRD2, FAM228A, ITGA2B, TAFA4, RASGRP3, ACOT4, PSPN, S100A1, ACAN, GPER1, GNAT2, CD46, FMR1NB, SPACA3,
SRGAP2C, PP2D1, PSD2, IP6K3, ASAH2, ILDR2, MB, AADACL4, RUMY3, PLIN1, TNFSF14, CFB, NANOGNB, BEAN1, RGPD1, ANTXRL, UCP3, STKLD1, SPATA31C1, ARHGAP15, UTS2B, WDR72, ANKRD55, FOXD1, SP7,
GTF2A1L, CMKLR1, CPLX4, RAB27B, CIROP, TEX35, TNFSF13, MGP, MYBPHL, KIAA1549, TLE6, PCDHB12, DHH, TSHZ1, MLIP, DES, TMEM176A

Silenced gene: TBL1Y
